TAE 226
Homo sapiens, Harmonizome dataset DeepCoverMOA Drug Mechanisms of Action

Link: https://pubchem.ncbi.nlm.nih.gov/compound/9934347
Set type: drug perturbation
Association: gene-small molecule associations by differential expression of gene following small molecule perturbation
Measurement: protein expression by mass spectrometry

High expression (99):
- CLK1 (CDC like kinase 1)
- COL11A1 (collagen type XI alpha 1 chain)
- PDCD4 (programmed cell death 4)
- NR4A2 (nuclear receptor subfamily 4 group A member 2)
- TP53 (tumor protein p53)
- NR3C1 (nuclear receptor subfamily 3 group C member 1)
- ABTB1 (ankyrin repeat and BTB domain containing 1)
- CLK4 (CDC like kinase 4)
- H1-10 (H1.10 linker histone)
- F5 (coagulation factor V)
- DHRS2 (dehydrogenase/reductase 2)
- GDF15 (growth differentiation factor 15)
- FZD2 (frizzled class receptor 2)
- IFRD1 (interferon related developmental regulator 1)
- COQ8A (coenzyme Q8A)
- TMT1A (thiol methyltransferase 1A)
- SYTL1 (synaptotagmin like 1)
- PCK2 (phosphoenolpyruvate carboxykinase 2, mitochondrial)
- H1-0 (H1.0 linker histone)
- SLC16A6 (solute carrier family 16 member 6)
- SDHAF4 (succinate dehydrogenase complex assembly factor 4)
- TMUB1 (transmembrane and ubiquitin like domain containing 1)
- FAM120C (family with sequence similarity 120 member C)
- RNASE4 (ribonuclease A family member 4)
- PLCD1 (phospholipase C delta 1)
- COL6A3 (collagen type VI alpha 3 chain)
- MEGF8 (multiple EGF like domains 8)
- RBL2 (RB transcriptional corepressor like 2)
- COL14A1 (collagen type XIV alpha 1 chain)
- GSTA1 (glutathione S-transferase alpha 1)
- ZSCAN32 (zinc finger and SCAN domain containing 32)
- PNPLA2 (patatin like domain 2, triacylglycerol lipase)
- ALDH6A1 (aldehyde dehydrogenase 6 family member A1)
- CLK2 (CDC like kinase 2)
- SLC49A4 (solute carrier family 49 member 4)
- MDM2 (MDM2 proto-oncogene)
- NAA80 (N-alpha-acetyltransferase 80, NatH catalytic subunit)
- TP53I3 (tumor protein p53 inducible protein 3)
- TFPI (tissue factor pathway inhibitor)
- DDB2 (damage specific DNA binding protein 2)
- TRIM2 (tripartite motif containing 2)
- NKAPD1 (NKAP domain containing 1)
- TCEA2 (transcription elongation factor A2)
- SULF2 (sulfatase 2)
- NUDT18 (nudix hydrolase 18)
- PCMTD2 (protein-L-isoaspartate (D-aspartate) O-methyltransferase domain containing 2)
- VTN (vitronectin)
- PBXIP1 (PBX homeobox interacting protein 1)
- FGG (fibrinogen gamma chain)
- YPEL5 (yippee like 5)
- CLK3 (CDC like kinase 3)
- PLIN2 (perilipin 2)
- INHBA (inhibin subunit beta A)
- PPL (periplakin)
- RTN2 (reticulon 2)
- NRXN3 (neurexin 3)
- FBXL8 (F-box and leucine rich repeat protein 8)
- FDXR (ferredoxin reductase)
- PLD3 (phospholipase D family member 3)
- CCDC158 (coiled-coil domain containing 158)
- CDKN1A (cyclin dependent kinase inhibitor 1A)
- PDLIM3 (PDZ and LIM domain 3)
- IGFBP5 (insulin like growth factor binding protein 5)
- ENPP5 (ectonucleotide pyrophosphatase/phosphodiesterase family member 5)
- SEMA3C (semaphorin 3C)
- F2 (coagulation factor II, thrombin)
- DLEC1 (DLEC1 cilia and flagella associated protein)
- TFDP2 (transcription factor Dp-2)
- TIMP3 (TIMP metallopeptidase inhibitor 3)
- ZNF691 (zinc finger protein 691)
- KIAA1191 (KIAA1191)
- GRB7 (growth factor receptor bound protein 7)
- RNF13 (ring finger protein 13)
- TBX3 (T-box transcription factor 3)
- FN1 (fibronectin 1)
- GRN (granulin precursor)
- ACAD10 (acyl-CoA dehydrogenase family member 10)
- MTHFR (methylenetetrahydrofolate reductase)
- PCIF1 (phosphorylated CTD interacting factor 1)
- NDUFA11 (NADH:ubiquinone oxidoreductase subunit A11)
- H6PD (hexose-6-phosphate dehydrogenase/glucose 1-dehydrogenase)
- CTHRC1 (collagen triple helix repeat containing 1)
- SIX5 (SIX homeobox 5)
- PLEK (pleckstrin)
- SPATA13 (spermatogenesis associated 13)
- CD55 (CD55 molecule (Cromer blood group))
- SRD5A3 (steroid 5 alpha-reductase 3)
- F13A1 (coagulation factor XIII A chain)
- IGFBP3 (insulin like growth factor binding protein 3)
- IRS2 (insulin receptor substrate 2)
- COL17A1 (collagen type XVII alpha 1 chain)
- ALDH2 (aldehyde dehydrogenase 2 family member)
- ICAM5 (intercellular adhesion molecule 5)
- CTBS (chitobiase)
- SLC26A11 (solute carrier family 26 member 11)
- SLFN5 (schlafen family member 5)
- NEIL1 (nei like DNA glycosylase 1)
- GDAP1 (ganglioside induced differentiation associated protein 1)
- CDKN1B (cyclin dependent kinase inhibitor 1B)

Low expression (98):
PCLAF, RRM2, ODC1, RPS6KA6, DNAJB5, CDC6, ZUP1, CFAP54, EGR1, JUN, PARPBP, HMGCR, KCTD12, AEN, REXO5, FBXO5, MELK, PHLDA2, BAIAP2, SYTL3, TMEM102, MLPH, EXO1, UBE2C, STMN3,
RPS6KA3, CCNA2, BUB1, CLSPN, PRELID1, RAD51AP1, TNS4, LDLR, DTL, AMD1, TRIB1, CCNF, F3, NES, RAD51, GMNN, MCM10, CLTA, HMGCS1, ESCO2, FANCM, FDFT1, VHL, CPA4, CEP55,
UCK2, KIF20B, CDC123, GCH1, CCNB1, ANLN, AURKA, HAS3, GABARAPL2, RPGRIP1L, PLK1, RPS6KA2, CDC20, TK1, DONSON, PRELID3B, CDKN3, UBE2S, SCD, SASS6, MICA, GTSE1, WDR76, FADS1, DLGAP5,
TINAGL1, DUSP5, ENC1, ACBD6, SCARA3, USP1, TYMS, OBSL1, CCNE2, RAP1GAP, MYBL2, TTPA, TRPC4AP, PHLPP2, MCPH1, ETS2, CDC25B, NKIRAS1, CCNB2, ZMYND19, TET2, UBE2T, CENPM
